Rutin (trihydrate)_CHP-212
Homo sapiens, Harmonizome dataset Tahoe Therapeutics Tahoe 100M Perturbation Atlas

Rutin (trihydrate) perturbation in CHP-212 cell line (Tahoe Therapeutics)

Set type: drug perturbation
Association: gene-drug perturbation associations by differential expression of gene following drug perturbation
Measurement: gene expression by RNA-seq

Increased expression (100):
SEPTIN9, MYCN, FNDC3B, FAM13A, SPTBN1, HNRNPA2B1, MYH9, HELZ, UBR5, CENPF, DST, NAMPT, XPO1, ZNF148, MAP3K1, HNRNPA1, HIVEP2, PLAT, WAC, EXT1, NRG1, PLEKHA2, SSBP3, PRKAR1A, SLC6A6,
SLITRK6, KIRREL1, ACSL3, TNIP1, SOD2, GSK3B, REV3L, CSNK1A1, PDE4D, HOOK2, SMAD3, NDRG1, MKI67, PPP1R15A, COPA, RBPJ, YAP1, HNRNPD, ANKRD11, MEF2A, HNRNPK, PRPF8, ACLY, ARGLU1, EGLN1,
RPL3, RBM33, PRKCE, HNRNPU, STARD4, HUWE1, HSPA8, PCBP2, SLC2A1, SNX13, FRMD6, EWSR1, IQGAP1, PFKP, CRKL, UBAP2L, HNRNPDL, MLLT10, GGA2, INSIG2, USP34, EVL, LUC7L3, MSMO1, DNMBP,
AFDN, VEGFA, SSBP2, PLEC, GBE1, ZMIZ1, SH3BP5, TPM3, TRIO, GNG2, TIPARP, MACF1, NREP, PFKFB3, TM9SF2, CABIN1, PICALM, PPP1R15B, PGK1, SEC23A, YTHDC1, TOP2B, NUP58, ATXN1, UBQLN1

Decreased expression (100):
IGF2, GAPDH, PTMA, VIM, RPS6, ACTG1, RPL23, RPL35A, RPLP1, SYT1, EIF1, DDX1, RPL34, COL1A1, HSPA5, TPT1, BPTF, VCL, RPL38, RPS19, RPS24, MAP1B, AKAP12, HNRNPC, IER3,
TMSB10, FTL, RPL36, RPL19, P4HB, FNBP1, S100A6, RACK1, RPLP0, RPS27A, MBD5, ASH1L, RPL31, NCAM2, HSP90B1, PCDH9, MARCKS, RPL32, RPS14, RPL35, RPS29, RBMS3, NME2, RPL12, PTPRD,
PKM, RPS3, LINGO2, RPS15, KPNB1, RPS8, ARIH1, RPS27, RPS21, RPS25, S100A9, VDAC1, EGR1, RHOBTB3, H3-3B, TMTC2, LSAMP, LMNA, HAND2, RPS23, ZSWIM6, RSL1D1, RPL27, RPL30, TPI1,
NAP1L1, RPL7A, CADM2, FBXL20, IGF2BP2, RPL37, CD55, PRKRIP1, MBTD1, BCAS3, ARF1, N4BP2L2, LGALS1, IARS1, CCNI, RPL26, CALD1, GDF15, CEP350, TENT5A, NUCKS1, TAF1D, P4HA1, IRF2BP2, HMGA1
